Set: Up-regulated Genes In Dorsal Root Ganglia Of Dox Treated FRDAkd Vs WT Mice At 20 Wk GSE98790
Species: Homo sapiens
Database: Enrichr library HDSigDB Human 2021
Study: GSE98790
Set type: gene signatures collected for Huntington's disease research
Resource: https://www.hdinhd.org/

Genes (10):
- C1QC (complement C1q C chain)
- EMID1 (EMI domain containing 1)
- GPNMB (glycoprotein nmb)
- LYZ (lysozyme)
- MMP12 (matrix metallopeptidase 12)
- MMP2 (matrix metallopeptidase 2)
- MS4A7 (membrane spanning 4-domains A7)
- P2RY14 (purinergic receptor P2Y14)
- STEAP4 (STEAP4 metalloreductase)
- TREM2 (triggering receptor expressed on myeloid cells 2)
